# CGS-12066B

Organism: Homo sapiens
Source: Enrichr library LINCS L1000 Chem Pert Consensus Sigs
Set type: genes differentially expressed after treatment with a drug or compound
Resource: https://maayanlab.cloud/sigcom-lincs/#/Download

Up-regulated or higher (244):
ABAT, ACP5, ACSL1, ACTA1, ACTC1, ADCY9, AKAP7, AKR1B10, AKR1C3, AMDHD2, AP1M2, AP1S2, APOA1, APOBEC3B, ARHGEF3, ATAD2, ATP2A1, ATP6V0D1, ATXN1, C2CD2, CALML5, CAPN2, CAST, CCNE1, CCNG2,
CCNL1, CCNL2, CD86, CD93, CDC25B, CFB, CKM, CLEC4A, CLGN, CLIC3, CLIC4, COL14A1, COL6A2, COPS7A, CRISP3, CSGALNACT1, CST3, CYB5A, CYBB, DDX3X, DEPTOR, DHRS2, DLK1, DNAJA3, DPM3,
DST, DUSP5, EFHD2, EFR3A, ENO3, EPB41L4B, FBLN1, FBXL12, FBXO21, FCER1A, FCER2, FGF13, FGL2, FIS1, FLNA, FOXF1, FRY, FSD1, FXYD3, FZD5, G6PD, GALNT12, GALNT3, GALNT7, GDF15,
GPATCH2, GREB1, GRIA2, GUCY1A1, GULP1, HCFC1R1, HHEX, HIC2, HMG20B, HMGCS1, HOXB6, IDH1, IFI30, IL1RN, IL20RA, IMPA2, IQGAP2, IRAK1, IRF8, ITPRID2, JCHAIN, KCNK3, KLHL41, KLK11, KLK6,
KLK7, KLK8, KRT23, KYNU, LDB2, LDLR, LGALS2, LGR5, LONP2, LPAR6, LSP1, MAFB, MAGEA12, MAGEA3, MAGEA6, MAGEB2, MAP3K5, MAP7, MBOAT7, MEIS1, MEIS2, METRN, MITF, MNDA, MS4A4A,
MS4A6A, MSL1, MSMO1, MYBPC2, MYH1, MYH2, MYL1, MYL2, MYOM2, MYOT, NEU1, NFE2, NPY, NQO1, NR1H2, NR2F1, NR2F2, NRGN, NRP1, NSDHL, NXN, OLFM4, OPN3, OSR2, PACSIN3,
PDE2A, PDLIM3, PDLIM5, PDZK1IP1, PDZRN3, PERP, PFKM, PGD, PHACTR2, PI4KA, PLCB1, PLEKHA5, PLK2, PLXNC1, PPL, PPP2R5E, PRKCH, PROM1, PTER, PTGER4, PTPN3, PYCARD, RAD23B, RAP1GAP2, RAP2B,
RAP2C, RASA1, RBM47, REEP1, RERE, REV3L, RHOBTB3, RIN2, RNF130, RRM2, RTN2, S100A12, S100A7, S100A8, S100A9, S100P, SCAND1, SCGB1D2, SCGB2A1, SCGB2A2, SCML1, SERPINA1, SEZ6L2, SFRP1, SGK1,
SHOX2, SLC16A6, SLC1A1, SLC30A1, SLC38A2, SLC5A6, SLCO4A1, SOCS2, SORBS2, SPINK2, SPON1, SPON2, SPRY1, SPTSSA, SQLE, SRD5A1, STUB1, SUB1, TARBP1, TBC1D31, TBC1D9, TCF7L2, TEX10, TFAP2C, TFEC,
TFRC, TIMM9, TMEM164, TMPRSS3, TMSB15A, TNNC1, TNNC2, TNNI2, TNNT1, TOX3, TPSAB1, TPSB2, TTN, TUG1, VTCN1, YBX3, ZBTB18, ZNF185, ZNF589

Down-regulated or lower (248):
SRPRB REXO2 TCL1B MT1E IL7R TNFAIP6 EBNA1BP2 NIT2 MTHFD2 SEMA4C MT1M MNAT1 FABP5 TPST1 FMO2 SELENOW GALNT11 RGS10 DNAJB1 SEC62 ATP5PD IRX5 RFNG UROD CXCL2
HLA-DQA1 TRIP6 CXCL14 BEX1 THBS2 DDHD2 LHFPL6 CP TSPAN3 COL9A2 ELN IGLL1 COL2A1 LAMC2 HOXC10 POLR2I ANXA1 RAP1B BPIFA1 ANGPT1 IKZF1 CD81 ZBTB16 VIM PFDN2
SELE TSPYL5 UTP11 SIX1 MMP1 TNS1 CLNS1A MAP1A TSC22D3 GNAS HSPD1 ELK3 COPZ2 POSTN LTA4H SLC6A1 SPINK1 STEAP1 S100B CYP4B1 SLC35E3 ARHGAP15 SF3A3 PLEKHB1 RTN3
CRYAB CCT2 MZT2A NRN1 COL9A3 MAGED2 LDHB MT1HL1 CFH DKK3 LTB FGF1 APOD ILK AHCYL2 PCOLCE2 SWAP70 PLTP METTL5 SNRPF RHBDF2 CDH2 IGF1R AKIRIN1 HILPDA
NUP85 DNAJB2 TSG101 KCNJ16 MXRA8 NYNRIN CAP1 SPATA20 SNAPC1 OXTR ETNPPL ZC2HC1A DDX42 SERPINE2 NTM SPOCK2 PTDSS1 HOXC6 ADGRG2 TBCB NFIB PLCD1 MYO1B ADH5 ARPC3
TSPO LYRM4 TCL1A WNT5B EFHD1 ZIC1 MT1H PPOX ARHGEF40 CCN2 TUBB2A ATP1A2 LRRN3 ADIRF CXCL3 PMP2 RRAGC PIN1 APOL2 CSRP1 WDTC1 UAP1 SELPLG FCGBP MAOB
FGFR1 SHB CD3D MT1X BUD23 RBM3 RFTN1 NAP1L1 G3BP1 COMP BPHL FAM107A MAP1B WIF1 BLM PABPC3 MICAL2 CANT1 ELL2 COL8A1 SLC39A14 UCHL1 ARHGEF6 SPARC HAL
JPT1 PLAAT3 CXCL8 CPT1A THBS1 SCRG1 TRAPPC3 SERPINA3 MUC5AC TMEM47 KRT14 MFAP3L SOD2 PCDH9 RRP8 JAG1 SOX10 ITGA5 EIF3F TMEM176A SRPX2 SDC2 VDR WFDC1 AUTS2
PSMD13 PAK2 CCL5 MT1F COG5 RPS6KA2 DAP3 HSP90AA1 PEBP1 GMFG PTX3 KRT5 ITM2A ADD3 EIF1AY PWP1 LTBP2 SMS TIPARP TUBB2B RCN1 DECR1 RRM1 RAG1 RCAN1
AEBP1 ATP5F1E CRIP1 BMP2 SMURF2 PLLP ARMCX2 CHL1 FBN2 ABCC3 NAP1L4 PRAME MGLL OLFM1 CTR9 TIMP3 MT3 PRPSAP1 LGALS3BP FBLN5 SERPINE1 THYN1 MSN
